# CYTL1 OE human GSE23702 sample 1569

Organism: Homo sapiens
Source: Enrichr library Gene Perturbations from GEO
Set type: genes differentially expressed after knockdown, knockout, mutation or overexpression of the named gene
Resource: http://www.ncbi.nlm.nih.gov/geo/

Up-regulated or higher (367):
AAK1, ABHD5, ADGRE2, ADI1, AFF2, AHNAK, ALMS1, ANKRD12, ANKRD36, ANXA2, ANXA8, APOBEC3B, ARF2P, ARSK, ASGR2, ASIC1, ASS1, ATF7IP2, ATG2B, ATMIN, ATP1B1, ATP5MC1, ATXN7L1, BCL11A, BCL2,
BEND3, BEND6, C12orf75, C15orf61, C18ORF21, CA2, CA8, CACNA2D1, CAPN2, CCDC26, CCDC34, CCDC66, CCNE2, CCNK, CCNT1, CD44, CD58, CDC42EP3, CDIN1, CERS5, CGRRF1, CHAC2, CHIC2, CHST11, CLEC4E,
CLEC5A, CLOCK, CMSS1, CNOT4, COX16, COX5B, CRTC3, CSPP1, CST7, CTNNAL1, CTSG, CTSH, CTSW, CWC15, CYB5A, CYB5D1, CYP1B1, CYTL1, DCAF17, DCP1A, DCUN1D4, DDHD1, DDIAS, DENND11, DGKE,
DMAC1, DNAAF2, DNMT3B, DOCK10, DTD2, DTWD2, DTYMK, DUSP10, E2F5, EBAG9, EBF3, ELOVL3, ELP1, EPX, ERRFI1, ESCO2, FAM106C, FAM117B, FAM171B, FAM217B, FAM43A, FARS2, FASTKD3, FBN2, FBXO16,
FCGR2A, FCHSD2, FDXACB1, FLJ36840, FNTB, FSCN1, FYN, GAS5, GCFC2, GEMIN5, GINS2, GNA11, GNG4, GPAM, GPR85, GSAP, GTF2A2, H3C1, H4C4, HACD2, HAUS1, HDC, HEBP1, HERC5, HEXB,
HIP1, HOMER1, HP, HS6ST1, HSPA1A, HSPA1B, HVCN1, HYLS1, IKZF5, IL17RA, ILF3-DT, INPP5A, INTS4, IQGAP2, JMY, JPX, KIF15, KLRA1P, LGALS1, LHFPL6, LINC02870, LMLN, LOC100130713, LOC100133315, LOC100134822,
LOC642947, LOC728323, LRRC34, LRRC8B, LRRC8C, LYZ, MAML2, MAP7D3, MCAM, METTL1, MFF, MGST1, MGST3, MIMS1, MIR142, MIR155HG, MIR15A, MIR181B1, MIR186, MIR646HG, MMP2, MMP9, MNAT1, MND1, MOK,
MORN2, MRC2, MRPL13, MRPL35, MRPL40, MRPS11, MS4A3, MT1F, MT1X, MT2A, MTA3, MTARC1, MTUS1, MYO1B, MYO9A, NAF1, NARS2, NCALD, NCS1, NDUFB6, NEDD4L, NETO2, NOL7, NPM3, NQO1,
NT5DC2, NT5DC3, NUDT5, NUDT7, OCR1, OSBPL11, OSGEPL1, P2RY2, PACRGL, PARGP1, PCGF6, PDE3B, PDP2, PEA15, PFKM, PGAP1, PGBD5, PHACTR4, PHLPP2, PIGM, PIH1D2, PIK3C2A, PIK3R4, POLE2, POLR1HASP,
POLR3G, POP4, PPP1R12B, PRG2, PRXL2C, PSD3, PSMB6, PSMD10, PTGER4, PTPRE, PUS3, RAB27B, RAB38, RAB3C, RAD54B, RALGAPA1, RASAL2, RBBP9, RBP4, RDH10, RESF1, RFLNB, RHEX, RNASE2CP, RNF125,
RNF130, RNU4ATAC, RNU5A-1, ROPN1L, RPAP2, RPGRIP1L, RPP21, RPP38, RPP40, RSU1, SACS, SASS6, SCRN3, SDC2, SEPTIN14P20, SERF1A, SERPINB8, SFR1, SGO1, SGO2, SHLD2P1, SIRAL1, SLC10A5, SLC20A1, SLC31A1,
SLC39A14, SLC7A11, SNAP29, SNORA13, SNORA16A, SNORA23, SNORA24, SNORA38B, SNORA3A, SNORA50A, SNORA71D, SNORD13, SNORD13P3, SNORD14C, SNORD14E, SNORD36A, SNORD36B, SNORD41, SNORD47, SNORD4A, SNORD4B, SNORD5, SNORD51, SNORD58A, SNORD82,
SPARC, SPATA9, SPHAR, SPICE1, SPRY4, SRRD, SSBP2, ST3GAL6, STAB1, STAMBPL1, STK17B, STRADB, STS, SYT11, TAF4B, TAF9B, TAS2R14, TAS2R19, TAS2R20, TAS2R31, TAS2R4, TAS2R50, TBC1D19, TBL1X, TENT4B,
TENT5C, TMED10P1, TMEM254, TMTC2, TNF, TNFAIP3, TNFSF10, TRAM2, TRIM13, TRIM16L, TRMT61B, TULP3, TULP4, UBR3, UBXN8, UFSP2, UNC5C, USP13, VANGL1, VAV2, VIM, VTRNA1-1, VTRNA1-3, WT1, ZBTB11,
ZEB2, ZNF138, ZNF280C, ZNF382, ZNF398, ZNF480, ZNF566, ZNF567, ZNF597, ZNF675, ZNF681, ZNF708, ZNF718, ZNF737, ZNF805, ZNF826P, ZRANB3

Down-regulated or lower (233):
PARP14, NLRC4, CD300A, CCR1, PGA3, SERPINB1, RGS1, NDUFA13, CXCR2, C1RL, NECTIN1, PPP1R9B, PLAAT4, CTSZ, SCARNA17, LGALS9C, FFAR2, NDRG1, SNRPN, ROR2, RPL36AL, ASB2, NCF2, NCOA3, ARHGAP9,
HK3, ANXA5, HPCAL1, SNORD115-42, PFKFB4, ITGAM, CSF3R, CD101, HLA-J, GUSB, ITPR2, USP17L9P, GM2A, CCL24, DHRS3, SNORD115-39, PAK1, ITGB2, FKBP2, IFNGR1, SNORD115-20, DDX60L, HCLS1, TSPAN14, ABCA1,
SLC8B1, SNORD115-26, METTL5, ATG16L2, ARAP1, CYBB, ADA, BPI, DEFA4, MCEMP1, STING1, UIMC1, NAGA, SMOX, CDK5RAP3, PARP9, STXBP2, TMEM156, MERTK, CEBPE, ITGA6, GCA, AGO1, LGALS3BP, MAPKAPK2,
ARHGAP4, PIK3CG, PSMC3IP, TLDC2, EWSR1, CASP7, SLA, SNORD115-43, ITGAX, USP17L6P, CLEC11A, IRAG2, MYO1F, EPB41L4A-AS1, CTSD, PTGS1, APBB1IP, IVNS1ABP, MIR125B1, GRK6, SNORD115-1, SNORD115-36, EPAS1, PSMB9, CD52,
PDCD4, SLC44A1, B3GNT2, CAMKK1, ASRGL1, ITGB7, PKM, PSMB10, ERAP2, GADD45A, RCSD1, SNORA21, THEMIS2, SNORD115-24, P4HA1, ARHGAP12, ISY1, CSK, CFP, GNG2, LAMB3, GPR160, HLA-A, TGM2, OGFR,
APLP2, GBP5, FLOT1, ICAM3, PRAM1, HLA-C, COTL1, SNORA73A, ICAM1, CCDC88B, CTSS, IFI35, RGS10, SNORD115-5, LGALS9, KCNH4, PSMB8, PADI2, S100A8, FAM20C, RARB, FAM107B, SLCO5A1, B4GALT1, ELF4,
RNU5D-1, HLA-G, HLA-E, ADGRG3, PTK2B, CD38, DRAM1, PLCB2, IFITM10, GRN, B2M, UBE2M, GFI1B, MGST2, PRDX5, ASPNAT, MALAT1, HIC1, CES1, SNORD115-6, HLA-B, RNA28S5, ICAM4, PADI4, VLDLR,
CEBPB, SCARNA7, OAS3, TMC8, FGR, LINC01001, SNORD115-9, CDC42EP4, TNFAIP2, ADD3, RPPH1, LRG1, IRF1, SREBF1, VEGFB, TMC6, PSG8, SNORD115-16, NCF1, CYBA, CRISP3, TYK2, VSIR, UBA7, SLC2A5,
SNORD115-17, JAML, ZNF385A, IFI6, LOC653653, SNORD115-19, PLEK, STARD4, LFNG, CCL2, ALOX5AP, BRI3, DUSP6, TXNIP, ABHD2, SEMA6B, ADGRE3, DAPP1, ALAS1, PARL, SELL, USP17L2, EEF1AKMT1, CYP4F3, MDK,
SNORD115-22, PKN1, MICOS10, FBP1, DAAM2, MANBA, SNORD115-38, DEFA3

Study: GSE23702
